Gene set: FLI1
Species: Homo sapiens
Database: Harmonizome dataset LINCS L1000 CMAP CRISPR Knockout Consensus Signatures
Description: Fli-1 proto-oncogene, ETS transcription factor. This gene encodes a transcription factor containing an ETS DNA-binding domain. The gene can undergo a t(11;22)(q24;q12) translocation with the Ewing sarcoma gene on chromosome 22, which results in a fusion gene that is present in the majority of Ewing sarcoma cases. An acute lymphoblastic leukemia-associated t(4;11)(q21;q23) translocation involving this gene has also been identified. Alternative splicing results in multiple transcript variants. [provided by RefSeq, Aug 2012] (NCBI Entrez Gene Database, 2313)
Link: https://ncbi.nlm.nih.gov/gene/2313
Set type: gene perturbation
Association: gene-gene associations by differential expression of gene A following perturbation of gene B
Measurement: gene expression by L1000 assay

Increased expression (249):
LTBP1, MMP12, CST7, CHAC1, FGFR3, CDH1, ENO2, CD2, PRTN3, DLGAP5, PLS3, S100A7, PI3, CETN2, LOXL1, SCD, RRAGA, ERAP2, DCXR, ELANE, BIRC5, BPI, ECI2, CAMK2N1, ARG1,
SNX7, ADD3, DEFA4, GLO1, EIF2AK2, PECR, CEACAM8, KDM5D, LTA4H, CRYBG1, BANK1, SERPINB3, TKTL1, LGR5, TPX2, KRT1, CRYL1, NUSAP1, SDC1, NEBL, TTC3, CCNA2, ACP3, KRCC1, TUBB2A,
SREBF1, DSP, CRELD2, PSMD10, PMEL, DUSP22, EIF1AY, CYP4F3, CENPE, TYRP1, SATB2, SLC5A6, TMEM14A, KIF20A, KIF11, SMC6, HADHA, SLC2A4RG, NQO2, AMACR, DEK, APOBEC3B, EPHB2, CD9, TARP,
SERPINB6, ACP6, PSIP1, GCA, AOC1, HPF1, BPHL, GPI, ITGAE, PITX3, FLOT1, SMCO4, ZDHHC4, TMEM38B, CYB561, MS4A3, FOCAD, OLFM4, CTSG, HMGB2, VSNL1, AZU1, CSGALNACT1, EFNB2, TMEM14B,
CHEK1, CD8A, FHOD3, PGD, ANKS1B, PTTG1, TBC1D16, GZMK, RANBP1, MYB, PDLIM1, AMT, MAP2K6, NUP37, MMP8, KIF1B, PTPN22, MLEC, ROCK2, ZNF318, PSPH, GSTA4, SORD, ALDOC, PCYOX1L,
HP, SLC38A10, HMGB1, TMEM106C, CASC3, SVIL, ADK, PRKCA, FOXA2, FCN1, TRMT5, PCYOX1, ACACA, RLN1, COL1A2, RUVBL2, BCL2A1, ESD, FGFR1, MAD2L1, SUN1, GGH, ADAT1, RPA2, THYN1,
EXTL2, RNASE2, ATP11B, EHBP1, CEP55, TADA2A, REG3A, NOX1, RPP40, HMMR, APOA2, SAMM50, NRN1, BNIP3L, NTS, SIRT3, F12, BUB1, BCL11B, PAN2, DIRAS3, S100A12, CSTA, ALDH6A1, MANEA,
CD48, CDCA4, CPA3, TSPAN6, ROBO1, SPINK5, NUDT21, CEBPA, DENND2B, IL2RG, NDRG1, CCNF, PAICS, ARL3, MNS1, CSF2RB, LCP1, SERPINE2, HMGN4, HMGN2, PGAP2, FABP1, TMEM187, CBX7, DCT,
ATP6V0E2, ACTN1, PRIM1, EPHX2, ATRAID, LORICRIN, IFRD2, MCTP1, UBE2E3, CAD, ASPM, LOX, LBR, PSMB3, MTARC1, KIF15, PKM, RFNG, OIP5, HAS2, PRC1, SNCA, EREG, KIF4A, RNASE3,
ANO10, MIPEP, LY6D, XRCC6, FOXG1, HLTF, KDELR2, JPT2, NCF4, STEAP1, S100A9, SUCLA2, PER3, FERMT1, SERPINB4, CAPG, NEK2, BCL11A, ZC3H13, HSD17B4, POLR2L, KHK, PGLYRP1, DCUN1D4

Decreased expression (248):
HSPA1A IFI6 SSBP2 MX1 IFIT1 DNAJA3 IFI27 MMP1 ISG15 PLAAT3 AKAP8 CDKN1A APOD FN1 CRYAB LY6E ADO SGK1 BST2 MIR22HG NEAT1 CA2 SLC38A1 HSPB8 LMO2
GAREM1 HMOX1 CYP4B1 DUSP5 KRT7 AMIGO2 IFI44L IER5 RABGGTB PLIN2 ARMCX3 WASL ARHGEF3 IFIT3 DCN TIMP1 IRF7 BTG2 SLC2A6 CRABP2 EIF5 FHL2 ZNF91 INAVA CHST15
OAS3 AHR HOPX EGR2 PROM1 LAMP5 PEG3 ADIRF H2BC12 RTN2 ABHD3 GPRC5B H2BC5 NOTCH2NLA SCG5 ADCY9 SPINK1 MT1M MCL1 FABP4 DCLK1 PTGIS MFAP5 MAF MN1
CCND2 DRAM1 IFI44 RAB9A XAF1 MT1E LIMCH1 HSD17B2 SLC31A2 ZMAT3 QPRT IGF1 ARMCX1 SMAD7 SOX4 NPY1R ARHGAP29 PMAIP1 TIMM17B TRIM22 UCP2 PLAAT4 KLHL24 MGLL TMED5
KLF2 RGS5 MBNL2 OAS2 AKAP12 RFTN1 STK26 ELF4 MVP METRN PLK2 MX2 EGFL6 PARP12 RBM47 THBS2 STAT3 CCND1 IRF9 TNFRSF10B TENT5A G0S2 GPNMB CPT1A CX3CR1
H1-2 MT1F BEX4 ZNF160 IGF1R ARPP19 IL6ST RRAGC PTPRE GOLGA8A GSN JMJD1C RND3 REEP1 PEG10 C7 BRD4 TGFA ABAT OASL LRRC41 TES PUDP CHST2 PIEZO2
RSAD2 MGP FEZ1 FLRT3 GLRX OAS1 KIAA0040 GADD45A SEPHS2 SLC24A3 SH3BGRL GPR137B SOBP FTH1 KCNS3 GNG11 LSM5 CHRDL1 DYNLL1 ATP6V1G1 RAPGEF5 FHL1 PRSS23 DDX3X GABARAPL1
AMOTL2 FBXW12 CFB ADAMTS5 CP RPS27L TIPARP HSPA6 RBM34 PELI1 CLEC3B HERC6 TMSB15A FAM13B MYC SPAG9 GPRC5A SCAF4 TAP1 SLC39A8 FGF13 GNAS TGFBR3 PDPK1 HOMER1
RGL1 ZNF281 EEF1A2 EFNA1 SIKE1 NBPF10 ALAS1 KCND3 SASH1 SNAI2 NDNF LOC105375355 TSC22D2 CDK17 RNASE1 INPP4B HAUS2 PLA2G2A CD36 PICALM C3 HMGN3 PLK1 TSPAN13 BCAS1
EMP3 ALDH1A3 STX3 GSK3B CUX1 CELF1 KRT18 NUDT9 BPIFA1 TMEM243 CPE SP110 SPP1 EIF1B ENPEP RBMS1 HERC5 KRT19 CDIPT KLF6 IL32 EZR WT1
